# MS4A7

Organism: Homo sapiens
Source: Enrichr library LINCS L1000 CRISPR KO Consensus Sigs
Set type: genes differentially expressed after knockdown, knockout, mutation or overexpression of the named gene
Resource: https://maayanlab.cloud/sigcom-lincs/#/Download

Up-regulated or higher (245):
ACADVL, SLURP1, MAGEA12, SNRPB, FANCG, BRD8, ADGRG6, MYL9, SLIT2, EPHX1, STEAP3, TUBB2B, NLGN4X, CPS1, HMG20B, INTS1, BSG, SMC1A, MAOA, LPCAT1, CDC45, LYZ, TLN1, SCG2, KLHL23,
XPO7, SLC25A1, GNAS, TACC3, HS2ST1, BANP, GPC4, ARG2, PSMD4, RBM6, LMO2, HNRNPA2B1, APOA2, KIF18B, PLXND1, CBX6, CD99, KIF20A, MGLL, GTSE1, APOB, VEGFB, TLE2, PLK1, CCND1,
PRKCSH, SHOX2, FAM13A, IFRD2, NSMF, ADGRF5, SYNM, CTBP1, CXCL14, PTBP1, SFTPB, MMP2, ESPL1, HAMP, ZBTB5, MCM5, ZCCHC24, PBK, ADCY9, PLCB3, CPE, MATN2, CDCA3, CRLF1, OLFM1,
TBC1D9, CST3, OBSL1, AFP, GSTM3, MPHOSPH9, IMPA2, MYO6, GRHPR, UBA1, VCP, SDC4, L1CAM, TBCD, SCAMP4, TMSB15A, FADS2, DNAJA3, EEF1A2, COL1A2, PRRC2A, STXBP2, SYBU, PLIN2, TWIST1,
ALB, MAZ, SCML1, APOA1, LRP8, NVL, LPL, THBS4, ESR1, NUP188, MRPL2, CLU, NID1, CNPY3, PAFAH1B3, SLCO4A1, NINL, PCP4, CBS, NQO2, RGS5, DGCR8, PTPN3, IGFBP1, SDC2,
UCP2, SERPING1, TMX4, SLC29A1, SSBP2, GABRE, DAP, REEP1, IRAK1, AMBP, GMDS, NKX2-1, CRISPLD2, ATP1A1, CORO1B, HYOU1, FADS1, CDC25B, NMU, BEX1, BCKDK, ALDOA, SERPINF1, NELFE, AURKB,
CALR, ACD, PNPLA6, SUV39H1, CHRDL1, DEK, MAEA, MPP1, RET, SPRY1, LMNB2, INPP5A, EDRF1, BIRC5, PVALB, GGA1, PLD3, HOXC6, MELK, GPAA1, TRIP13, RRAGA, RAB20, COL6A2, GAPDH,
PAX6, ELAC2, HOMER2, GPC3, PSD3, SLC43A3, CPT1A, CCNF, EMP2, PLS3, LIG1, TUBB4B, CALCA, FASN, YWHAE, SLC39A8, FOXM1, ITIH5, COL6A1, ARHGEF40, KRT18, BCAP31, TUBG1, ARHGAP29, RUVBL1,
ZBTB18, DEGS1, RNASEH2A, PRDX2, CD320, FGFR1, FBLN2, CHST2, TMT1A, DTYMK, PRPF4, PAF1, HNRNPM, MAGEA3, SPC25, FAM50A, MGAT4B, GANAB, MYBL2, CENPB, ATG4B, LUM, UBE2S, SCG3, CDKN2C,
PCGF3, FBP1, COLEC12, INSR, ADCY1, CDC7, TCTA, ENPP1, GAA, GSTT1, SLC75A1, HNRNPD, CD40, TFPI, DAZAP1, BAG6, ASF1B, KANK2, CEBPA, PCGF2

Down-regulated or lower (245):
KLF5, ITGAM, TRIP6, EVI2A, B3GNT2, IVNS1ABP, F2RL1, INHBA, PMAIP1, LY96, YPEL5, AKAP12, FGFBP1, CDK14, AREG, LITAF, MED24, CEMIP, CLDN8, CALB1, ACTA2, SCGB2A1, SGK1, ENC1, ZBED2,
PTPN22, CXCL13, PLAUR, PTPRK, HSPH1, RGCC, CLNS1A, PTP4A1, NEDD9, TTN, SLC16A1, GLIPR1, ACTA1, RGS4, GYPC, IL1A, IFI16, PPP1R15A, S100P, GPR65, GALNT3, CRYAB, KRT6A, CEACAM8, ITGA4,
UGP2, PYCARD, FRMD4B, ALOX5AP, ADD3, LBH, IFI44L, SELPLG, TNFSF10, NRCAM, AOC1, GZMA, RRS1, MMP8, GPM6B, MYOF, TLK2, IRF9, PREPL, FCGR2B, IFI6, ZNF91, SFRP4, KRT81, TSPAN31,
DAZAP2, FYB1, CD69, CA2, CD59, DAB2, PTHLH, IFNGR1, KRT13, JAG1, RGS10, SLC15A2, AKAP9, OGA, KRT5, MCL1, NR4A3, RNF125, COG5, SOD2, ZNF652, ZKSCAN1, FOLR1, PTGER4, RND3,
ANXA3, SLPI, PRTN3, RTP4, AGTR1, MSRB2, DIAPH2, MPO, KLK5, TP53I3, MPHOSPH8, GPRC5A, ZFP36L2, POLR2J2, BPI, TIGAR, FOSL2, TRIM22, PUF60, MYB, CORO1A, OAS2, ANXA1, ALCAM, ZNF394,
BASP1, MYO5A, ME2, SNAI2, HBD, SH3YL1, NMD3, SERPINB2, TNNT1, SSR3, GPR18, PEA15, PLSCR1, CEACAM1, ESRP1, BCL2A1, CXCL12, OSBPL1A, CTSS, NPIPB3, ETHE1, TACSTD2, NMRK1, PRG2, FXYD3,
RARRES1, NT5E, DNAJB9, IPO7, LTF, AP1S1, GNA13, HMGCS2, IER5, IFI27, LSP1, MAP7, SLC2A3, CCNB1IP1, MGST3, LAMC2, CTSD, CYTIP, GJA1, IFITM1, HTRA1, LDB3, OPTN, CDKN1A, ZNF277,
DEFA4, SMPDL3A, COX7A2L, REEP5, GASK1B, CPA3, ARPC1B, GALNT1, ACTN1, FIS1, LXN, DSG2, TRIM29, ARAP2, BBOX1, GABRP, CAPN3, CD200, MSMB, CD48, TRIB2, FABP7, TRMT2B, TARP, INAVA,
RASGRP1, TSPAN1, S100A9, COG7, HLA-DQA1, CXCL8, PRSS23, GADD45A, OXA1L, PADI2, MS4A4A, ELANE, PLK2, PAK1, DIPK1A, CAST, SIRPA, KLF10, ATP8A1, NPR3, BAMBI, CLDN7, CSTA, TLE4, KIFAP3,
TCN1, SMURF1, FAM171A1, PRKCQ, UCHL1, RPP38, THBS1, CA8, TNFAIP3, SMURF2, MAFF, S100A8, CST7, CTSG, TNFAIP8, LCN2, SP100, EIF1AY, KRT14, DNAJC2
